HU-211
Homo sapiens, Enrichr library LINCS L1000 Chem Pert Consensus Sigs

Set type: genes differentially expressed after treatment with a drug or compound
Resource: https://maayanlab.cloud/sigcom-lincs/#/Download

Up-regulated or higher (242):
F3 NVL ZNF593 CTTN TAL1 BCL2A1 ACP6 DPM3 TMED9 DDIT4 ACTN1 FBXO11 CD55 BHLHE41 YRDC CRELD2 ITGA6 LRRC8B TIMM9 FAP CEBPG RRP12 FGF1 SH3GLB1 MICAL2
FAM3C G0S2 SDF2L1 NMI LPL FDX1 OAS1 IFI16 IL1B EPAS1 FOSL1 CD36 RIPK2 MT2A LSG1 TAGLN2 RAB38 MYC CD52 LMO2 FKBP1A RBMS1 PHLDA2 RGCC DUSP6
CLDN8 EGR3 CXCL8 ITGB1BP1 EIF2S2 LYPLA1 CA2 NT5E CXCL14 MMP7 ADIPOQ CRK CRABP2 NRN1 COL15A1 MX1 DUSP2 DUSP4 SPARC ATP1A1 MLANA F13A1 REEP5 PLAU HOPX
ASPH MCL1 SCGB2A2 KLF4 ASAP1 TRIB2 PRG2 STEAP1 HMGA2 MMP1 WIPI1 EHD4 IFIT1 MARCKS MANF DKK1 IFI44 SEC62 MX2 PSAT1 TNFSF4 DIPK1A DNAJB9 S100A9 GYPC
HERPUD1 KRT10 PLBD1 MT1X IFIT3 SGK1 XBP1 ALDH1A3 RSAD2 VEGFC DCBLD2 LYN IFI6 ITPKB SPRY1 DAB2 IER5 FABP4 VTCN1 RELB NRP1 WDR45 LTF SH2B3 TUBB2A
KRT2 KRT23 IL6 ANPEP ERGIC2 TYRP1 TFAP2C PTGS2 MGAM IFIT2 IER3 EHF BTG3 USP18 SLC6A14 PIP PDP1 S100A8 PTX3 PIK3CA ATF3 UBE2E3 OAS2 SP140L SPRED2
SP100 AKR1C2 CCL20 SEMA3C TMEM204 APOBEC3B MFSD12 AREG CLIC5 LHFPL6 CCDC47 CYB561 PDE8B SP110 HLA-F TACSTD2 LAMP3 RRS1 DUSP5 GADD45A GDF15 LDHB GALNT6 MT1H CNIH4
IFI44L OAS3 IGF2BP3 PF4 KPNB1 IRF7 INAVA SFRP1 ADH1B GNAS PLAT HERC6 MCUR1 IKBKB ELOVL5 PRKD3 WT1 LAMC2 SLC7A11 MME EGR2 ANXA1 PHLDA1 SRPX TCF7
HOXA1 TIAM1 TMEM158 IGFBP2 POSTN FOLR1 C3 SMAGP HLA-B CD44 MAP7D1 ARMCX3 ICAM1 TMC5 ISG15 SLC7A1 F2RL1 PRAME SMAD3 TFRC RPP38 APOLD1 PLIN1 LRRC59 CEBPB
GABRP PSMB9 MT1HL1 RGS20 PRNP SMC1A APOD GOLT1B EPS8 ZNF281 LSM5 LAMB3 PPBP CD59 TGFBR2 MMD RAD23B

Down-regulated or lower (245):
ACAT1, CYBA, PGAM1, NOVA1, GINS2, EIF1AY, TOP2A, GPER1, NEBL, CAMLG, ATP5MC2, SDC2, THSD7A, ARL6IP1, AFF1, NUP85, PCLAF, UBE2C, KLK12, ACTC1, GZMA, CPS1, APOC2, LEPR, TNNT1,
ACTA1, AGPAT5, CDK1, DDX3Y, KRT8, DNAJB1, COL16A1, TMEM176B, NAP1L3, RUFY3, TFF3, CYP3A4, BEX1, ACSM3, LTA4H, GATM, CD38, HS1BP3, OXA1L, BHMT2, AUTS2, NPIPB3, GPI, ALDH1A1, EEF1D,
RAP1GDS1, ZNF318, PAN2, MATN2, SMAD6, RAB8A, FLI1, ACAA2, CSGALNACT1, ING3, RARRES2, DMAC2, ATP8A1, RAB2A, SPINT2, TES, UGT8, LSS, COL2A1, KIF1A, KIF5C, ALDH2, CXCL9, SPON1, PTPRN2,
SORL1, OLFM1, DLK1, C1QA, LRCH4, SLC75A1, NAAA, TENM3, HSPA1A, HSD17B4, HSPA4L, PITX1, EPHX2, PPP2R1B, ANG, PPP1R3C, P3H2, PEG3, PFDN5, APLP2, ZNF185, IGFBP3, C1QB, PTPRD, CXCL13,
MDFIC, ADCY9, FOXF1, NRCAM, MID1, HMGB2, NSF, ATP1B1, CPE, GPX1, COL4A3, ZBTB20, S100A14, MAGI2, SPART, ACKR3, GALNT11, CA9, KRT13, EPB41L3, NEFH, SC5D, BAHCC1, ABL1, ACOT7,
CDKN2C, HP, PUF60, SST, ARID4B, RPS4Y1, TLR4, CD8A, CDC25B, JPT1, NDRG1, NKG7, PDZK1, CRYAB, ADIRF, TXNIP, CTSZ, SERPINB6, TNRC6B, RHOBTB3, HMGB3, GLUL, CKB, HLA-DPB1, DNAJB14,
NNMT, AGT, HMGB1, ITM2C, TAGLN, TMEM176A, TBCB, CBX5, ENOPH1, HMGN3, SAMSN1, INSR, C4BPB, HNRNPA1, LTBP4, CALCA, COL11A1, NCAM1, FIS1, MAMLD1, KDM5D, SAP30, TCF21, CORO1A, TMEM14A,
CCNB2, MFAP4, DNAJC12, IDH2, MB, NME4, FGL2, STK26, NHERF1, ADA2, AOPEP, SLC27A5, ABAT, KRAS, CELF2, BGN, FANCL, CLU, POR, EPS8L2, ADGRA3, CYP3A5, HSPB8, TCEAL2, EGLN2,
GPX3, FGFR3, CD40, COL3A1, RUNX1T1, NR3C1, TFF1, COL9A2, ID4, DZIP1, SERPINF1, TYMS, DES, IMPA2, FXYD6, KHDRBS3, TTN, HLA-DQA1, PBX3, CFD, QDPR, DCAF16, NPC2, MINDY1, APOC1,
NAXD, PLCB3, LGR4, RBM34, ASCL1, GLO1, CUX2, STMN1, PRC1, FBXO2, TSPAN12, HLA-DQB1, DIXDC1, GTPBP8, RHOB, ROBO1, FAM171A1, MYRF, TARP, MYL6B
